Organism: Homo sapiens
Source: Harmonizome dataset CM4AI KOLF21J CRISPRi Gene Perturbation Atlas
Set type: gene perturbation
Association: gene-gene perturbation associations by differential expression of gene A following perturbation of gene B
Measurement: gene expression by RNA-seq

Increased expression (237):
PDE6C, DAPP1, KCNJ1, HSD3B1, SIGLEC9, NEU4, SSTR4, DIRAS2, LYZL6, SP7, ARHGEF15, GJB1, OR2AG1, SH2D7, NYAP2, CHADL, MS4A4A, LIPN, CD19, PRICKLE4, AKR1C2, UGT1A8, PDYN, PKP1, TRAT1,
PTGFR, EPHB3, STAP1, NR4A3, CCDC87, TWIST1, HOXB1, WFDC13, NFE2, MNX1, NEUROD4, SPAG8, TMEM132C, NMUR2, LY6G6F, C1orf141, TDRD7, NLRP10, OCSTAMP, KRT78, TAS2R19, BMP5, CYP7A1, THEMIS, MAGEC3,
AGTR1, GNG14, MT3, ZNF726, YIPF7, TAS2R60, SOHLH1, GPR33, ZG16, DNAAF1, CASZ1, TAF9B, NIBAN3, H1-8, TEX13D, CPNE8-AS1, TMDD1, CIMIP3, PRRT1B, CIMAP1D, LOC124902436, GNG5B, LY6L, GSG1L2, TUBB8B,
SLC2A5, IFIT1B, SLAMF7, HAPLN2, CXCL16, MSX1, PSAPL1, PTPRH, KLHL33, PCDHA7, ACOT4, ZNF174, LECT2, TACR2, RGS21, MIOX, TSPAN1, SPATA22, ABCA9, ABCA8, NDP, TINAG, PRG3, MOV10L1, OOSP2,
MEP1B, MAB21L3, ZBP1, LCNL1, LY96, TTLL12, CT55, NOG, ODF1, CFAP61, FCRLB, APOD, ALAS2, PLA2G12B, IL13RA2, GSTA1, PLA2G4D, PRSS38, RAD51AP2, EFCC1, HK3, CD53, TRIM50, ENTPD3, EVPLL,
CHI3L1, NPFFR1, FBXO40, SLC6A17, ZNF596, ZNF843, HGH1, KLK2, CDHR5, CRYBB2, LRRC15, MOB3C, COL11A2, ZNF471, SLFN12L, FOXP3, ABCD2, CETP, CLCA4, CLCA2, PLA2G5, KCNJ16, NPAS4, SMPD3, RNF148,
AOC1, ANGPTL3, ANGPTL5, KCNA6, TEX36, ART1, CFI, SYT2, CHRM1, MGP, NTSR1, CD28, DMBT1, CD27, KIF4B, HIGD2B, FCN1, FCN3, LYPD5, PLA2G2A, EPO, TYR, TSPAN19, C5AR2, ADCY4,
TBC1D28, CDH18, MEDAG, SAXO5, INHBA, TMEM106C, RNFT2, CTH, ZNF547, FAIM, INCENP, NBDY, CLPB, CHID1, DRG2, LRRC8C, PARP16, NRSN1, LGMN, TMEM191C, GP1BA, MTERF4, MINAR2, VIT, PDCL2,
DUSP26, TTLL2, FAM177B, TCEAL9, CREB3L2, KCNG2, ATP6V0D1, ZC3H3, PI4K2B, MRPL41, CHST2, MAMDC2, RPL7L1, ZBED11, ANAPC15, UBE4A, TSLIG3B, CDA, CAMKMT, NCKAP1, KAT2A, REXO4, LRRC40, GADD45B, MIA2,
MASP1, MLF2, ZNF140, NTM, RAB4B, SFR1, SLC30A8, DLL1, POPDC3, VPS13D, BMAL1, ADAMTS18

Decreased expression (91):
TMC2, UPB1, STBD1, DES, SHBG, ABCG4, F7, STX11, PROC, CACNB3, HOMEZ, DLX4, TRIM36, TMEM88, SP6, LRRC63, CHD7, CLCF1, PNPLA8, KLRB1, CCDC74B, ERVFRD-1, P2RX5, SAMD5, TEX29,
ALDH3B1, SAMD11, LOC122526780, SLC46A1, EIF4E1B, HOGA1, HSPB6, ASXL1, PRCP, EIF3K, MTOR, TOX4, H2BC4, SLC25A30, SUSD6, FAM219A, AEN, SAMD4A, CLU, PIGW, SVIL, ATP5F1D, POP7, CLIC6, LSM11,
XIRP2, MIOS, SLX4IP, KLF9, MVB12A, FAM110A, RAMP1, CDK9, ERO1A, CNBP, SFT2D3, RPS26, ZNF281, SHISAL1, RRAGC, FANCI, F2R, PSORS1C2, SLC2A9, RAB40A, ECEL1, IL4I1, TESK1, FAM133A, ZNF76,
ZNF362, NPR1, GNL3L, KNOP1, H1-0, ESF1, ZNF296, ENG, FYB2, KBTBD12, ICAM1, PRODH, TRA2A, CYP26A1, KMT5B, ATP2B1

Gene list: LHX1
LIM homeobox 1. This gene encodes a member of a large protein family which contains the LIM domain, a unique cysteine-rich zinc-binding domain. The encoded protein is a transcription factor important for the development of the renal and urogenital systems. This gene is a candidate for Mayer-Rokitansky-Kuster-Hauser syndrome, a disorder characterized by anomalies in the female genital tract. [provided by RefSeq, Dec 2010] (NCBI Entrez Gene Database, 3975)
